Organism: Homo sapiens
Source: Harmonizome dataset Carcinogenome Chemical Perturbation Carcinogenicity Signatures
Set type: small molecule perturbation
Association: gene-small molecule perturbation associations by differential expression of gene following small molecule perturbation
Measurement: gene expression by L1000 assay

Increased expression (186):
CNPY3, CDPF1, INPP1, LRP10, MICALL1, TIMP2, DDB2, BLCAP, KIFBP, ASCC3, SQOR, GPC1, EGR1, IER3, TUBB6, DNAJB2, ABHD4, MVP, SMAD3, PRR15L, FOSL1, ABHD6, DUSP14, RFNG, IL4R,
RPS6KA1, NOTCH1, TOMM34, RALB, POLD4, CARMIL1, ADGRG1, PSMD2, FOXJ3, CBR3, CEMIP2, CTSL, TIGAR, ZMAT3, EPHA2, DUSP6, CCDC92, TICAM1, SOX4, STX1A, DFFA, SPTAN1, CAB39, MKLN1, BUD23,
MDM2, TWF2, TERF2IP, TRIB1, TATDN2, MINDY1, PRKCQ, P4HA2, DUSP3, PLOD3, CLPX, CDKN2A, UNC13D, EPHA3, TGFB1I1, CASC3, RBKS, TRIM32, MAPK13, PMAIP1, MACF1, BTG2, RALGDS, ITCH, INTS3,
RRAGA, ZNF79, ITGAV, MAP7D1, PROCR, SUN2, FAT1, BYSL, COL17A1, GNAI1, DRAP1, TRIP12, YY1AP1, E2F2, CHIC2, RIPK4, DCTN5, RIOK3, PHLDA3, KLHL36, SPSB1, RAB21, STAT3, ITPKC, DSG2,
LIF, SLC35A3, LAP3, TUBG2, ABCC5, SCRN1, STOM, VAT1, SHC1, NISCH, PRKCD, SERPINB8, PORCN, CEL, BPHL, FDXR, SKIC2, STAMBP, YIPF3, DOCK6, APOBEC3C, BAD, MEAF6, ANO1, UBE2H,
SMIM29, STK17A, RRP12, XPC, HOXD11, CCND3, SCPEP1, UBAP1, AOPEP, MXRA7, MUC13, PHACTR4, GPN2, DHRS7, SLC35F6, HOXA4, BAX, SLC25A16, NGRN, RELB, GADD45A, DDR1, ADNP, PI4KB, C1QL1,
IGFBP3, TMEM59, FLNB, SAR1B, ZYX, ETV6, LTK, ADGRE5, KHDC4, TNFSF12, ELL2, PLEC, ANKS1A, ITGA5, DNAJB5, RTP4, SERPINE1, GSDME, MOK, GIPC1, GABRE, TMEM50A, APOA4, SH3TC1, BMPR1B,
TNFRSF10B, CASK, AFF4, CTPS1, RASAL2, TLE3, CDIP1, DCTN3, KEAP1, KLF3, ANXA11

Decreased expression (168):
FGFR4, LSM6, IARS2, PYCR1, ZW10, ZDHHC6, HMGCS1, PSRC1, SLC35A1, HERPUD1, UGDH, C5, AURKB, NT5DC2, ISOC1, PLEKHJ1, SLC5A6, SOAT2, TRIB3, ALDOC, HMGCR, CEBPA, PGM1, SLC7A5, STUB1,
PECR, MAP4K4, TCTN1, CDK1, PCK2, CCNA2, BLMH, NIPSNAP1, G3BP1, C2CD5, TP53BP2, FBXO5, MYBL2, LBR, FASTKD5, SUV39H1, POLE2, TLCD3A, TEDC2, MAP7, STMN1, LDHD, PCBD1, KIF14, SCD,
PSMG1, AARS1, USP1, NUCB2, HADH, SLC37A4, PLK1, PHGDH, KLHDC2, IDI1, FIRRM, DUT, MIS18A, AKAP8, DENND2D, FAM117A, A1CF, PARG, MSH6, KTN1, MPC1, BNIP3, ERO1A, UNG, FBXO31,
GNAS, PAPSS2, CHEK1, FDFT1, PHF10, GDPD5, TAF1A, SERPIND1, PSME2, AZGP1, SLC2A10, MSMO1, EXTL2, POLK, NFYB, MTA1, MAP3K4, LOC124907782, NEIL3, HACD3, ATP6V0B, NRTN, DSCC1, ZNF302, ATL2,
NUP85, VASH2, RIOX1, CCNE1, NECAB2, ASGR1, EXT1, TMEM97, ZSCAN5A, HIVEP1, SHMT2, CDO1, SLC30A3, ERG28, TRAPPC11, VIPR1, EBAG9, AHSA1, PAH, KIF15, AKR7A2, CDC6, MSH2, ASB13, GPR27,
SLF2, MSRA, HMGB2, RHOBTB1, TIMELESS, DCP2, DNM1L, CHMP6, ALDH1L1, LMBR1, SYNE2, PXMP2, NFIL3, ICAM3, SQLE, CPNE3, CLCN6, GPT, UBE2L6, RPIA, SLC33A1, AMBP, PTGES3, ZNF83, MYO10,
TIMM9, SLC22A14, MYBPH, PANK3, TPSG1, BIRC5, HSPA1A, GMCL1, THAP11, HACL2, JMJD4, FLT3, DNMT3B, ITGB3BP, PSME1, CCP110, PRDX5, STAC

Gene set: CRCGN013_HEPG2_24H:L22
2-methyl-1-nitroanthraquinone 2.53 um perturbation at 24 h in HEPG2 (Carcinogenome)
